LJP006 MCF10A 3H-AZD-5438-10
Homo sapiens, Enrichr library LINCS L1000 Chem Pert

Set type: genes differentially expressed after treatment with a drug or compound
Resource: https://clue.io/

Up-regulated or higher (64):
CDH1, LTBP3, HOMER2, ACTR3, NPY1R, WASHC3, CEMIP, LIMS1, COL1A2, HOXC6, NME4, SERPINE2, SEM1, BBLN, MAZ, DLK1, COL3A1, H2BC12, GSN, ARPC1B, NMRK1, LPXN, POSTN, CLEC11A, S100P,
QPCT, MRPS33, ACOT7, ITM2A, CFH, FIS1, RER1, ADK, CFB, CDC50B, PCLAF, ALCAM, MAGED1, TSPAN13, COTL1, COMP, MMP9, PECR, GALNT12, DNAJC12, MDFIC, SYNGR2, SPINT2, ME1, STEAP1,
SORD, TSPAN7, PBLD, NTS, COMMD8, SDC2, RBM3, ABCC5, MNAT1, PCSK6, IFI6, HAPLN1, GULP1, PDGFRA

Down-regulated or lower (165):
BAG5 PTGER4 VCPKMT RRS1 ATF3 RGS2 F3 HES1 KLF4 FZD7 YTHDF1 IL32 TNFAIP3 NXN CLP1 SRGN SOX9 HOXA5 CAMK2N1 BMP2 CCNA2 S100A8 MCL1 ADRB2 AHR
DUSP6 RPP38 POGK PARP2 FOSL1 FRMD4B SERPINE1 TSC22D2 RPL37A CCNF GEM ISG20L2 IRF1 CDKN2AIP NKG7 CLU RSBN1 PELI1 CEBPB SIK1 HOXA10 GSPT2 KLF9 GNLY MAFB
GEMIN4 PER1 ARL4A TP53BP2 CGRRF1 TGIF1 NET1 NOP56 PHLDA1 TIPARP NFIL3 CHERP TSC22D3 MED17 DACH1 ZFP36 CEBPD GDF15 NGDN SDC4 ZNF232 KRT14 RAB20 TGFBR3 ID1
JUND DUSP4 TFAP2A ZFP36L2 KLF6 SESN1 VEGFA NR4A2 KCTD12 NKX3-1 FADD SPRY2 SLC20A1 FRZB SERTAD2 GZMH JUNB HSPA6 DUSP1 SNAI2 LPL MIR22HG CX3CR1 PPRC1 SOCS1
NRIP1 CDC25A TACSTD2 IER3 CDK5R1 CDKN1B PFKFB3 FHL2 SUV39H1 NXT1 DDX28 DDIT4 TRIB3 CDC42EP4 MYC CXCR4 KEAP1 U2AF1 XBP1 DICER1 PNN IER2 AQP3 RBM15 SERPINB2
RIN2 ETS2 DNAJB1 MARCKS ZBTB20 SOWAHC AURKA JUN ZFAND5 ARID4B MAT2A MTF2 DUSP5 EIF5 RHOB MAFF TSKU BTG2 NFKBIA RNF139 KDM5B AREG POLR1C RPL10 FEZ1
CD24 FASTKD5 PDGFA CCL5 ZFP36L1 WEE1 SCGB2A2 HNRNPDL GZMB IFI16 HOXA1 IER5 EDNRA TAF1D GPM6B
